Gene list: Prestwick-642-2815
Species: Homo sapiens
Database: Harmonizome dataset CMAP Signatures of Differentially Expressed Genes for Small Molecules
Set type: small molecule perturbation
Association: gene-small molecule associations by differential expression of gene following small molecule perturbation
Measurement: gene expression by microarray

Increased expression (99):
PCDHB3 ATP11A ACTL8 TMEM63A ESR1 PNPLA6 NAB2 USP32 SH3BP2 SYNDIG1 GMPR LAX1 S100A9 CACTIN MAP4 CGA PCDHA5 ARHGDIB ARVCF PTN DENND2B SIRT3 ZNF3 KLHL25 HEG1
TINF2 ONECUT2 POM121 ZFP36L2 SH3GL3 HSF1 CHD9 ORAI2 UBXN6 CLDN11 PRRG4 IL2RG DSTYK ARC NAGLU PRR5 VDR GABBR1 RNF19B CAPN15 CRMP1 TENT5C DOK4 CPNE7 KRT15
KIAA0319L PRDX2 PIGR ALS2CL NECTIN3 MMP11 SEMA3B ABI2 NDUFA5 ETV6 CTAGE1 LAIR2 ODAM TTC38 PGGHG WDR62 PDLIM4 SARM1 ZNF473 INPP4A PLPPR2 CDC42 MIER2 TRA2A CABIN1
MMP25 MAP2K5 KDM5C ZC3H7B CHST10 ARTN TM4SF1 MACF1 EPHB2 TAOK2 TJAP1 TRIM21 CLCN7 NFATC3 CD1E MTCL2 N4BP2L2 DNAH17 RAB3IL1 PLCD1 NOS1AP RALGPS2 CORO7 POMT2

Decreased expression (95):
EXO5, ADGRE5, ENO2, RNF122, FRAS1, ZNF428, SP1, ZBTB22, PDLIM2, ODAD2, TRAPPC14, KRT13, GCNT1, ETAA1, NIPAL2, LY6G6C, H2AC14, KCNK12, ARID3B, MITF, SLC5A5, NOCT, CIAO3, CLDN15, PLEKHO2,
ZNF516, NHERF2, MDM4, RASAL1, PHEX, DGAT1, RABL6, CNTN1, BTF3P12, SULT4A1, PRPH, H3C6, TARP, FKBP14, MUL1, INPP1, THRB, QSER1, C11orf21, KLF3, INHBE, H3C2, CHRM3, TMC5, CLUHP3,
NFKBIL1, ZNF532, ARHGDIG, FMOD, GSTT4, KCNK5, SLC2A8, TRAIP, CCNO, AHDC1, TMEM45A, SLC16A10, ZNF329, LZTS3, CPTP, RHOBTB2, ZNF665, GNA14, TBL1Y, FGD1, NDE1, A1CF, SMPD2, SMA4, TAB1,
MX1, GAMT, ACAD10, RNF19A, FAM86C1P, METTL8, SLC36A1, MRPL41, C1orf105, THBS3, CDH10, DHX35, ZBTB48, CEP97, MCOLN3, KREMEN2, SERPINF1, BMP4, TUBA3C, PAIP2B
